Gene list: UTS2R knockdown 96h HEPG2
Species: Homo sapiens
Database: Enrichr library L1000 Kinase and GPCR Perturbations
Set type: genes differentially expressed after knockdown, knockout, mutation or overexpression of the named gene
Resource: https://clue.io/

Up-regulated or higher (300):
AAK1, ACKR2, ACKR5, ACVRL1, ADAM22, ADAM5, ADGRV1, AGO4, ANGEL1, ANKRD36BP2, APBB2, APOOL, ARHGAP26, ARHGEF10, ARL15, ARSF, ASIC2, ATG5, ATP4A, ATP6V0A4, ATP8B3, BRWD1, C3AR1, C8ORF60, CA3,
CA6, CABP2, CACNA1E, CAMK2A, CCDC30, CCZ1, CD200, CD209, CDH7, CDHR2, CDK20, CHRNA9, CIB1, CIB2, COL3A1, COL4A4, COLQ, CORT, CREG1, CROCCP3, CSF3, CTAG2, CTNNAL1, CYP2C18, DDX11,
DFFB, DGCR6L, DLGAP1, DLGAP2, DLK2, DNAJA1, DOC2A, DPY19L1, DUSP26, EDA, ERBIN, FABP5, FAM174B, FAM204A, FLRT1, FPR3, FZD10, FZD3, GABRA3, GABRR1, GAST, GDPD2, GIP, GLI2, GNG10,
GPR137, GPR52, GPRC5B, GRIK4, GRM6, GTF3C5, GUCY2F, GYG2, H3C7, HBP1, HCG9, HCRTR1, HMGB3, HMGN5, HPGDS, HS6ST1, HSPB1, HSPB6, HTR4, ICOSLG, IDH1, IGFBP3, IL19, IL1RAPL2, ITGAX,
KANK3, KCNE2, KCNG1, KHDRBS2, KIAA0319, KIAA1654, KIF17, KIF25, KIF26B, KLK12, KRT5, KRTAP1-3, KRTAP2-4, LAMA4, LANCL1, LILRP2, LLPH, LMBR1L, LOC100093698, LOC100505870, LOC100507164, LOC389906, LOC51145, LPIN1, LPL,
LRRC3, LRRC61, LRRN2, LTF, LUZP2, LY6G5C, LYRM9, MAGEA5P, MAPK11, MAPK4, MC2R, ME1, MECP2, MED20, MEF2C, MEG3, MGAT3, MID2, MILR1, MKS1, MOCS1, MRAS, MRPL11, MS4A4A, MS4A5,
MSI1, MSL2, MST1, MST1L, MT3, MYH11, NAA80, NAALAD2, NADSYN1, NBR2, NCAM1, NCOA1, NDRG1, NFIL3, NGFR, NGLY1, NISCH, NKRF, NOL10, NOL3, NPIPB3, NPRL3, NT5DC3, NUPR1, NXPH4,
NXT2, OBP2A, ONECUT1, OPRK1, OR10H2, OR10H3, OR10J1, OR11A1, OR1E1, OR2B6, OR2C1, OR2H1, P2RX2, P2RX3, PBOV1, PCDH11Y, PCDHGA1, PCDHGA8, PDC, PDGFB, PDHA1, PHGDH, PKD1L1-AS1, PLEKHG3, PLIN1,
PLN, PMS2P4, POLH, PPP1R2C, PPP2R2B, PRELID3A, PREX2, PRICKLE3, PRKX, PRPH2, PRPS1, PSMB9, PSME3IP1, PTGIR, PTK2B, PYGL, RAB3GAP2, RAB6B, RAD21, RAD52, RALYL, RASGRP2, RFX1, RFX3, RHOG,
RNF126, RPL7A, RPRM, RPS14, RRAGB, RRP8, RUNDC3A, RYR2, SCARF1, SCN10A, SCN11A, SCUBE3, SEZ6L, SFRP5, SH3GLB1, SIKE1, SIRT5, SKIL, SLC12A3, SLC1A6, SLC25A22, SLC29A1, SLC4A3, SLC52A1, SLC6A15,
SLC8A2, SNRPD1, SOCS7, SPACA9, SPAM1, SSPN, ST3GAL1, STAT5A, STX2, STX7, STXBP1, STXBP5L, SUGP1, SYF2, TAC1, TAS2R3, TBCD, TEC, THOC1, TIMM44, TLX3, TMCO6, TNFSF18, TNR, TPP1,
TREM2, TTC23, TUT1, UCP1, USP2, USP29, VARS1, VAV1, VENTXP1, VN1R1, VPS53, WBP4, YME1L1, ZFR, ZFR2, ZIM2, ZNF175, ZNF281, ZNF343, ZNF549, ZNF667, ZNF675, ZNF7, ZNF749, ZNF787

Down-regulated or lower (300):
ABCD3, ABHD5, ACAP1, ACSL6, ACTG1, ACTR1A, ADAM30, AGAP2, ALKBH4, ALS2CL, APBB1, ARHGAP45, ASIC4, ASPSCR1, ATAD3A, ATAD5, ATP13A2, ATP5IF1, ATP6V0A2, ATP6V0D1, ATP6V1D, ATRN, ATXN2L, AZGP1P1, B4GALT2,
B9D2, BACH1, BBIP1, BICRAL, BORCS6, BRF1, BTN1A1, BTN2A3P, C13ORF41, C6orf47, CA5B, CACNG1, CBY1, CCDC82, CCNF, CDC27, CDH15, CDK13, CENPB, CES1P1, CETP, CHAF1B, CHST10, CIAPIN1, CLBA1,
CLCC1, CLTA, COL4A2, COLGALT1, CPS1-IT1, CRX, CRYBA4, CRYGC, DAP, DDX43, DHTKD1, DICER1, DLG1, DLL3, DMTN, DNAJB12, DOK3, DRD4, DRG2, DUSP3, DYNC1LI2, EEF1A1, EIF4A1, ELAVL3, ELK4,
ENTPD2, EPB41L2, EPS8, ERC2-IT1, ETV2, EVC, EXOG, FAAP100, FAF2, FAM153A, FKBP6, FKTN, FOSL1, FOXJ3, FOXP3, FRS2, FUT5, FUT8, FUZ, FXR2, GDF15, GEMIN4, GLB1L, GMEB1, GPN3,
GPR135, GPR31, GPX7, GRTP1, GUCA1B, H2BC3, H3-4, HAND2, HDAC6, HIC1, HIPK3, HIVEP3, HMGXB3, HMHB1, HNF1A, HOXD9, HSPA8, IFT46, IL11, IMPG2, INSL6, IPO8, JAK3, KCTD3, KCTD9,
KDM4C, KIAA1661, KIN, KRT19P2, LENEP, LILRA3, LIMK1, LINC01711, LMF1, LMO1, LOC100134713, LOC646934, LPCAT3, LRAT, LRRC14, MAB21L2, MANBA, MAP3K1, MAP4K2, MC1R, MEGF8, MGAT2, MINK1, MRPS16, MRPS2,
MRPS7, MTCL1, MTHFR, MYCNOS, MYOG, NACC2, NBR1, NEU2, NOVA1, NPEPPS, NPPB, NTN3, NUDT7, NUP107, NUP210, OGG1, OPRD1, OR7C1, PCNA, PCYT1A, PER2, PGR, PHF2, PHIP, PICK1,
PIK3R4, PIP5K1C, PLIN3, PNPO, POLG, POMGNT1, POMT2, POU6F1, PPDPF, PPIA, PPP3CB, PRDM16, PRDX6, PRKAR2A, PRKD2, PRPF39, PSMB5, PSMB6, PSMD2, PTPN21, PTPRG, PTPRS, PYCR1, PYCR3, QARS,
RAB7A, RAD54L2, RASA3, RCC1, RCN3, RGN, RIN1, RNASET2, RNF141, RPL13A, RPL14, RPL32, RPL6, RPL9, RPS12, RPS15A, RPS16, RPS2, RPS24, RPS27A, RPS3, RRAGA, S100A6, SACK1E, SCAPER,
SCIN, SEC31B, SENP5, SEPTIN8, SETD1A, SHLD2, SIAH2, SIX5, SLC22A2, SLC22A6, SLC25A14, SLC38A12, SLC39A1, SLC39A9, SLC47A1, SLC5A4, SLC7A6, SND1, SOCS3, SPHK2, SRRD, SRRT, SRSF2, SSH3, ST8SIA2,
STAT1, STK25, STK3, STUB1, TAOK1, TBC1D15, TBC1D22A, TBC1D29P, TCP10L3, TCP11L1, TESK2, TEX13A, TFE3, TGFBR1, TGM3, THADA, THEM6, TLCD3A, TLE6, TMEM176A, TMEM230, TMEM50A, TNFRSF13B, TOR3A, TP53TG1,
TPI1, TPM4, TPT1, TRGV5, TRIM10, TRIM28, TRIM3, TSC22D2, TSLIG3A, TUBBP5, UNC119, VPS26C, VPS4A, VPS9D1, VSX1, WASHC4, WDFY3, WDR77, WWC3, XBP1, XRCC1, YIF1B, ZIC4, ZNF506, ZNHIT1
